MK-3207
Homo sapiens, Enrichr library Proteomics Drug Atlas 2023

Set type: proteins whose abundance changes after treatment with a compound
Resource: https://www.nature.com/articles/s41587-022-01539-0

Up-regulated or higher (147):
- ABCF1 (ATP binding cassette subfamily F member 1)
- ABRACL (ABRA C-terminal like)
- ACTL8 (actin like 8)
- AKT1S1 (AKT1 substrate 1)
- ALG3 (ALG3 alpha-1,3- mannosyltransferase)
- AXIN1 (axin 1)
- AXIN2 (axin 2)
- AZGP1 (alpha-2-glycoprotein 1, zinc-binding)
- CACNA1E (calcium voltage-gated channel subunit alpha1 E)
- CALB2 (calbindin 2)
- CALM2 (calmodulin 2)
- CAMKK2 (calcium/calmodulin dependent protein kinase kinase 2)
- CCDC150 (coiled-coil domain containing 150)
- CCDC158 (coiled-coil domain containing 158)
- CCDC85B (coiled-coil domain containing 85B)
- CD320 (CD320 molecule)
- CDC26 (cell division cycle 26)
- CENPK (centromere protein K)
- CEP295 (centrosomal protein 295)
- CFAP36 (cilia and flagella associated protein 36)
- CHAC1 (ChaC glutathione specific gamma-glutamylcyclotransferase 1)
- CIB1 (calcium and integrin binding 1)
- COA4 (cytochrome c oxidase assembly factor 4 homolog)
- COMMD6 (COMM domain containing 6)
- COMMD8 (COMM domain containing 8)
- COPS8 (COP9 signalosome subunit 8)
- COQ9 (coenzyme Q9)
- COX5A (cytochrome c oxidase subunit 5A)
- COX7A2 (cytochrome c oxidase subunit 7A2)
- CRCP (CGRP receptor component)
- CYP24A1 (cytochrome P450 family 24 subfamily A member 1)
- DOCK4 (dedicator of cytokinesis 4)
- DOHH (deoxyhypusine hydroxylase)
- DONSON (DNA replication fork stabilization factor DONSON)
- DOP1A (DOP1 leucine zipper like protein A)
- DRC9 (dynein regulatory complex subunit 9)
- DYNLL2 (dynein light chain LC8-type 2)
- DYNLRB1 (dynein light chain roadblock-type 1)
- DZIP3 (DAZ interacting zinc finger protein 3)
- FGD1 (FYVE, RhoGEF and PH domain containing 1)
- FLII (FLII actin remodeling protein)
- GALNT18 (polypeptide N-acetylgalactosaminyltransferase 18)
- GATA2 (GATA binding protein 2)
- GDE1 (glycerophosphodiester phosphodiesterase 1)
- GINS2 (GINS complex subunit 2)
- GLMP (glycosylated lysosomal membrane protein)
- GSKIP (GSK3B interacting protein)
- GTF2A1 (general transcription factor IIA subunit 1)
- H3-3A (H3.3 histone A)
- HAUS1 (HAUS augmin like complex subunit 1)
- HBA1 (hemoglobin subunit alpha 1)
- HNRNPK (heterogeneous nuclear ribonucleoprotein K)
- HPS1 (HPS1 biogenesis of lysosomal organelles complex 3 subunit 1)
- HYPK (huntingtin interacting protein K)
- ID1 (inhibitor of DNA binding 1)
- IKZF5 (IKAROS family zinc finger 5)
- ITPRIPL1 (ITPRIP like 1)
- JPT1 (Jupiter microtubule associated homolog 1)
- KMT5A (lysine methyltransferase 5A)
- LGALSL (galectin like)
- LIPE (lipase E, hormone sensitive type)
- LRP12 (LDL receptor related protein 12)
- LYST (lysosomal trafficking regulator)
- MAD2L2 (mitotic arrest deficient 2 like 2)
- MAGEE1 (MAGE family member E1)
- MCF2L (MCF.2 cell line derived transforming sequence like)
- MCTP2 (multiple C2 and transmembrane domain containing 2)
- METTL25 (methyltransferase like 25)
- MGMT (O-6-methylguanine-DNA methyltransferase)
- MRPL50 (mitochondrial ribosomal protein L50)
- MSH5 (mutS homolog 5)
- MYL6 (myosin light chain 6)
- N4BP2 (NEDD4 binding protein 2)
- NAGA (alpha-N-acetylgalactosaminidase)
- NEU3 (neuraminidase 3)
- NFKBIE (NFKB inhibitor epsilon)
- NGFR (nerve growth factor receptor)
- NHP2 (NHP2 ribonucleoprotein)
- NOVA1 (NOVA alternative splicing regulator 1)
- OSTF1 (osteoclast stimulating factor 1)
- PABPC1 (poly(A) binding protein cytoplasmic 1)
- PACRGL (parkin coregulated like)
- PAH (phenylalanine hydroxylase)
- PANK3 (pantothenate kinase 3)
- PFDN5 (prefoldin subunit 5)
- PGLS (6-phosphogluconolactonase)
- PIH1D1 (PIH1 domain containing 1)
- PIP (prolactin induced protein)
- PLA2G4B (phospholipase A2 group IVB)
- PLEC (plectin)
- PLK2 (polo like kinase 2)
- PMF1 (polyamine modulated factor 1)
- POF1B (POF1B actin binding protein)
- PPP1R2 (protein phosphatase 1 regulatory inhibitor subunit 2)
- PSIP1 (PC4 and SRSF1 interacting protein 1)
- PTPN18 (protein tyrosine phosphatase non-receptor type 18)
- RBX1 (ring-box 1)
- RECK (reversion inducing cysteine rich protein with kazal motifs)
- RHOQ (ras homolog family member Q)
- RIDA (reactive intermediate imine deaminase A)
- RND3 (Rho family GTPase 3)
- RNF145 (ring finger protein 145)
- RNF166 (ring finger protein 166)
- RPE (ribulose-5-phosphate-3-epimerase)
- RPLP1 (ribosomal protein lateral stalk subunit P1)
- S100A2 (S100 calcium binding protein A2)
- SDCCAG8 (SHH signaling and ciliogenesis regulator SDCCAG8)
- SELENOI (selenoprotein I)
- SEMA3B (semaphorin 3B)
- SGK3 (serum/glucocorticoid regulated kinase family member 3)
- SLC35A4 (solute carrier family 35 member A4)
- SOX7 (SRY-box transcription factor 7)
- SPATA20 (spermatogenesis associated 20)
- SPC24 (SPC24 component of NDC80 kinetochore complex)
- SPHK2 (sphingosine kinase 2)
- SUPT4H1 (SPT4 homolog, DSIF elongation factor subunit)
- SYNE4 (spectrin repeat containing nuclear envelope family member 4)
- TAF1D (TATA-box binding protein associated factor, RNA polymerase I subunit D)
- TCOF1 (treacle ribosome biogenesis factor 1)
- TDRD9 (tudor domain containing 9)
- TJP1 (tight junction protein 1)
- TLE5 (TLE family member 5, transcriptional modulator)
- TMC6 (transmembrane channel like 6)
- TMSB10 (thymosin beta 10)
- TP73 (tumor protein p73)
- TPGS2 (tubulin polyglutamylase complex subunit 2)
- TRIM23 (tripartite motif containing 23)
- TXN2 (thioredoxin 2)
- UBE2F (ubiquitin conjugating enzyme E2 F (putative))
- UBE2NL (ubiquitin conjugating enzyme E2 N like (gene/pseudogene))
- UBE2Q2 (ubiquitin conjugating enzyme E2 Q2)
- UBQLN2 (ubiquilin 2)
- UROS (uroporphyrinogen III synthase)
- XTBD1 (XRN2 binding domain containing 1)
- YAE1 (YAE1 maturation factor of ABCE1)
- ZBED2 (zinc finger BED-type containing 2)
- ZBTB46 (zinc finger and BTB domain containing 46)
- ZNF12 (zinc finger protein 12)
- ZNF224 (zinc finger protein 224)
- ZNF226 (zinc finger protein 226)
- ZNF320 (zinc finger protein 320)
- ZNF324 (zinc finger protein 324)
- ZNF532 (zinc finger protein 532)
- ZNF584 (zinc finger protein 584)
- ZNF808 (zinc finger protein 808)
- ZNRF1 (zinc and ring finger 1)
- ZSCAN26 (zinc finger and SCAN domain containing 26)

Down-regulated or lower (148):
SLC45A4, ACAP3, EVA1C, CALD1, ZNF91, SYTL2, TMEM9B, TM7SF3, ZBTB6, ZBTB4, BAZ2B, FXN, AFAP1L1, SIPA1L2, ADIPOR1, FGF2, MAP2, NABP2, PDE2A, RNF223, EED, ZC3H6, DNAJB9, TRIM62, BCL7B,
NLRC3, RABIF, ACOT8, ABCB4, ARHGEF37, AFG1L, ACIN1, CCDC112, TCAIM, TRABD, JOSD1, HACD1, FAN1, ICAM5, LYRM2, ZNF101, HERC6, NAV2, BCORL1, BAHCC1, ZNF107, BBS10, ADCY10, EMB, CLASP1,
TUBAL3, FMNL1, KATNBL1, DNAJC22, SPEG, PRX, SLC29A2, SLC4A11, CASP9, GREB1, NAA38, KIF27, MSRB2, DXO, IFNGR1, RNF146, FANCL, SPIDR, TBC1D32, GJC1, CALU, ABTB2, AGA, TPM4, ENO1,
DYNC2LI1, MYH8, ITGA7, FYRD1, NFYA, ZNF480, MIB2, PLEK, RGL3, ULK1, OASL, MLXIPL, FRMPD1, CSGALNACT2, PLIN2, SLC49A4, UBXN2B, ENTPD7, TXNDC15, MFSD8, ABCC9, DGKH, DEF8, NCOA4, SCN11A,
MYH15, PIM3, NDUFA11, PLD3, TMCC3, SOS2, CALHM2, BMPR2, TMUB1, KRIT1, PLEKHA8, KMT2B, UFC1, GGT7, FER1L5, TLL2, RTN1, CCDC167, NR1D2, FANCF, TIMM8B, CHRNA5, SGMS1, CELSR3, ZNF672,
P2RX4, MYO15B, TMEM231, COL6A6, MISP3, CGRRF1, COL7A1, CFD, GPATCH2L, ALPK3, FAT3, NAA80, MYORG, KLC1, SLC35A1, PNPLA2, PIM1, GNS, SYN2, SP110, PWWP2B, ARID5B, CEP112
